Organism: Rattus norvegicus
Source: Enrichr library TG GATES 2020
Set type: genes differentially expressed in rat or human cells and tissues after a compound
Resource: https://toxico.nibiohn.go.jp/english/

Genes (138):
- Abcc4 (ATP binding cassette subfamily C member 4)
- Amigo1 (adhesion molecule with Ig like domain 1)
- Slc35e3 (solute carrier family 35, member E3)
- Ndc1 (NDC1 transmembrane nucleoporin)
- Srsf1 (serine and arginine rich splicing factor 1)
- Pf4 (platelet factor 4)
- Wfdc3 (WAP four-disulfide core domain 3)
- Rtp3 (receptor (chemosensory) transporter protein 3)
- Tet3 (tet methylcytosine dioxygenase 3)
- Cela1 (chymotrypsin like elastase 1)
- Tnfaip2 (TNF alpha induced protein 2)
- Nup205 (nucleoporin 205)
- LOC102547700 (uncharacterized LOC102547700)
- Fkbp5 (FKBP prolyl isomerase 5)
- Zbtb4 (zinc finger and BTB domain containing 4)
- Rpl39l1 (ribosomal protein L39 like 1)
- Raph1 (Ras association (RalGDS/AF-6) and pleckstrin homology domains 1)
- Ddx21 (DExD-box helicase 21)
- Tsc22d1 (TSC22 domain family, member 1)
- Dscc1 (DNA replication and sister chromatid cohesion 1)
- Ptgis (prostaglandin I2 synthase)
- Trub1 (TruB pseudouridine synthase family member 1)
- Htatip2 (HIV-1 Tat interactive protein 2)
- Jun (Jun proto-oncogene, AP-1 transcription factor subunit)
- Klf3 (KLF transcription factor 3)
- Il1r1 (interleukin 1 receptor type 1)
- Ca2 (carbonic anhydrase 2)
- Cryl1 (crystallin, lambda 1)
- Cyfip2 (cytoplasmic FMR1 interacting protein 2)
- Cstf3 (cleavage stimulation factor subunit 3)
- Snx14 (sorting nexin 14)
- PLAC9A
- Eepd1 (endonuclease/exonuclease/phosphatase family domain containing 1)
- Sgf29 (SAGA complex associated factor 29)
- Onecut2 (one cut homeobox 2)
- Mkks (MKKS centrosomal shuttling protein)
- Ephx1 (epoxide hydrolase 1)
- Ugt2b7 (UDP glucuronosyltransferase family 2 member B7)
- Ctps1 (CTP synthase 1)
- Serpina5 (serpin family A member 5)
- Coq8a (coenzyme Q8A)
- Bmf (Bcl2 modifying factor)
- Noct (nocturnin)
- Zfp266 (zinc finger protein 266)
- Mcm6 (minichromosome maintenance complex component 6)
- Pbsn (probasin)
- Oaf (out at first homolog)
- Mmd2 (monocyte to macrophage differentiation-associated 2)
- LOC102549726 (uncharacterized LOC102549726)
- Vbp1 (VHL binding protein 1)
- Yars2 (tyrosyl-tRNA synthetase 2)
- Gsta3 (glutathione S-transferase alpha 3)
- Mmp14 (matrix metallopeptidase 14)
- Sez6 (seizure related 6 homolog)
- Abtb3 (ankyrin repeat and BTB domain containing 3)
- Polg2 (DNA polymerase gamma 2, accessory subunit)
- Nrep (neuronal regeneration related protein)
- Mcm10 (minichromosome maintenance 10 replication initiation factor)
- Slc17a3 (solute carrier family 17 member 3)
- Cimap1b (ciliary microtubule associated protein 1B)
- Chordc1 (cysteine and histidine rich domain containing 1)
- Bcs1l (BCS1 ubiquinol-cytochrome c reductase complex chaperone)
- Fnip2 (folliculin interacting protein 2)
- Hmmr (hyaluronan-mediated motility receptor)
- Neurl1 (neuralized E3 ubiquitin protein ligase 1)
- Nectin2 (nectin cell adhesion molecule 2)
- Acot4 (acyl-CoA thioesterase 4)
- Nfil3 (nuclear factor, interleukin 3 regulated)
- Arl5a (ARF like GTPase 5A)
- H1f0 (H1.0 linker histone)
- Ints2 (integrator complex subunit 2)
- Ppil3 (peptidylprolyl isomerase like 3)
- Txnrd1 (thioredoxin reductase 1)
- Tsku (tsukushi, small leucine rich proteoglycan)
- Rnf39 (ring finger protein 39)
- Cct8 (chaperonin containing TCP1 subunit 8)
- Rbms1 (RNA binding motif, single stranded interacting protein 1)
- Akr7a3 (aldo-keto reductase family 7 member A3)
- Insig1 (insulin induced gene 1)
- Tma16 (translation machinery associated 16 homolog)
- LOC100910424 (uncharacterized LOC100910424)
- Farsb (phenylalanyl-tRNA synthetase subunit beta)
- Mga (MAX dimerization protein MGA)
- Zmym1 (zinc finger MYM-type containing 1)
- Chek1 (checkpoint kinase 1)
- Polr3g (RNA polymerase III subunit G)
- Slc25a23 (solute carrier family 25 member 23)
- Mup4l1 (major urinary protein 4 like 1)
- Hsph1 (heat shock protein family H (Hsp110) member 1)
- Tmem97 (transmembrane protein 97)
- Ugdh (UDP-glucose 6-dehydrogenase)
- Klf12 (KLF transcription factor 12)
- Slc3a2 (solute carrier family 3 member 2)
- H6pd (hexose-6-phosphate dehydrogenase (glucose 1-dehydrogenase))
- Lims2 (LIM zinc finger domain containing 2)
- Phgdh (phosphoglycerate dehydrogenase)
- Trim47 (tripartite motif-containing 47)
- Arpp19 (cAMP-regulated phosphoprotein 19)
- Sys1 (Sys1 golgi trafficking protein)
- Mrpl47 (mitochondrial ribosomal protein L47)
- Spring1 (SREBF pathway regulator in golgi 1)
- Snx33 (sorting nexin 33)
- Cenpk (centromere protein K)
- Gclc (glutamate-cysteine ligase, catalytic subunit)
- Tfrc (transferrin receptor)
- Ndufaf4 (NADH:ubiquinone oxidoreductase complex assembly factor 4)
- Pde4b (phosphodiesterase 4B)
- Kank1 (KN motif and ankyrin repeat domains 1)
- Slc13a3 (solute carrier family 13 member 3)
- Entpd5 (ectonucleoside triphosphate diphosphohydrolase 5)
- Ncald (neurocalcin delta)
- Gart (phosphoribosylglycinamide formyltransferase, phosphoribosylglycinamide synthetase, phosphoribosylaminoimidazole synthetase)
- Hjv (hemojuvelin BMP co-receptor)
- Sdad1 (SDA1 domain containing 1)
- Rtn4rl1 (reticulon 4 receptor-like 1)
- Hdhd2 (haloacid dehalogenase-like hydrolase domain containing 2)
- Prkab1 (protein kinase AMP-activated non-catalytic subunit beta 1)
- LOC102550824
- Klf2 (KLF transcription factor 2)
- Dcn (decorin)
- Nedd9 (neural precursor cell expressed, developmentally down-regulated 9)
- Mlh3 (mutL homolog 3)
- Rapgef5 (Rap guanine nucleotide exchange factor 5)
- Tmem41a (transmembrane protein 41a)
- Hmgcr (3-hydroxy-3-methylglutaryl-CoA reductase)
- MCHM2
- Ivd (isovaleryl-CoA dehydrogenase)
- Kcnj15 (potassium inwardly-rectifying channel, subfamily J, member 15)
- Serpina7 (serpin family A member 7)
- Acp1 (acid phosphatase 1)
- Stip1 (stress-induced phosphoprotein 1)
- Gpd2 (glycerol-3-phosphate dehydrogenase 2)
- Vgll4 (vestigial-like family member 4)
- Aqp8 (aquaporin 8)
- Rnf144b (ring finger protein 144B)
- Sesn2 (sestrin 2)
- Gadd45g (growth arrest and DNA-damage-inducible, gamma)
- Adamtsl4 (ADAMTS-like 4)

Set: 9hr cephalothin
